# CPC008 HT29 6H-vu0413238-1-10.0

Organism: Homo sapiens
Source: Enrichr library LINCS L1000 Chem Pert
Set type: genes differentially expressed after treatment with a drug or compound
Resource: https://clue.io/

Up-regulated or higher (31):
ABCA5, ABCC3, ADM, ARHGAP28, BATF, BEND5, CA12, CACYBP, CAPNS1, CAPRIN1, CASP10, CBFA2T2, CCDC33, CCDC40, CCL5, CD8A, CMPK1, CNPPD1, CPNE3, DCUN1D4, DNAJC4, DSG2, EID1, EP400, ETS2,
GNA15, HADHB, HEMK1, MNAT1, NAXD, TNFRSF4

Down-regulated or lower (10):
DCAF11, DET1, DKFZP434A062, EIF3M, FAM234B, HFE, ITCH, PPFIBP2, PPP2R5D, WASHC3
